Gene list: GSE237040_2_v_3_notch3_mouse
Species: Mus musculus (genes given as human orthologs)
Database: Harmonizome dataset RummaGEO Gene Perturbation Signatures
Description: k71 wt heart strain c57bl/6j notch3 +/+ (wt) technical replicate vs k47 ko heart strain c57bl/6j notch3 / (n3 ko) technical replicate (RummaGEO, )
Study: GSE237040
Link: https://rummageo.com/term-search?q=GSE237040
Set type: gene perturbation
Association: gene-gene perturbation associations by differential expression of genes across RNA-seq samples from NCBI GEO
Measurement: gene expression by RNA-seq

Increased expression (24):
- ACTA1 (actin alpha 1, skeletal muscle)
- MSLN (mesothelin)
- COL3A1 (collagen type III alpha 1 chain)
- SH3GL2 (SH3 domain containing GRB2 like 2, endophilin A1)
- FUCA2 (alpha-L-fucosidase 2)
- DPP4 (dipeptidyl peptidase 4)
- CPS1 (carbamoyl-phosphate synthase 1)
- IGSF1 (immunoglobulin superfamily member 1)
- KRT8 (keratin 8)
- ANGPT1 (angiopoietin 1)
- DOCK10 (dedicator of cytokinesis 10)
- SNRPN (small nuclear ribonucleoprotein polypeptide N)
- GC (GC vitamin D binding protein)
- KCNK1 (potassium two pore domain channel subfamily K member 1)
- COL1A1 (collagen type I alpha 1 chain)
- PDK4 (pyruvate dehydrogenase kinase 4)
- ZBTB9 (zinc finger and BTB domain containing 9)
- WFIKKN2 (WAP, follistatin/kazal, immunoglobulin, kunitz and netrin domain containing 2)
- ALB (albumin)
- SRPX (sushi repeat containing protein X-linked)
- PI16 (peptidase inhibitor 16)
- CYSLTR1 (cysteinyl leukotriene receptor 1)
- SLC9A3 (solute carrier family 9 member A3)
- ALPK2 (alpha kinase 2)

Decreased expression (60):
- ADIPOQ (adiponectin, C1Q and collagen domain containing)
- ALAS2 (5'-aminolevulinate synthase 2)
- APBA2 (amyloid beta precursor protein binding family A member 2)
- AQP1 (aquaporin 1 (Colton blood group))
- ASTN1 (astrotactin 1)
- ATXN2L (ataxin 2 like)
- BAIAP3 (BAI1 associated protein 3)
- CAPN11 (calpain 11)
- CD5L (CD5 molecule like)
- CD79B (CD79b molecule)
- CKAP2L (cytoskeleton associated protein 2L)
- CXCL14 (C-X-C motif chemokine ligand 14)
- CYP26B1 (cytochrome P450 family 26 subfamily B member 1)
- EDA2R (ectodysplasin A2 receptor)
- EGR1 (early growth response 1)
- EGR2 (early growth response 2)
- EP300 (EP300 lysine acetyltransferase)
- EPB41L1 (erythrocyte membrane protein band 4.1 like 1)
- FAM89A (family with sequence similarity 89 member A)
- FGF5 (fibroblast growth factor 5)
- FOSL2 (FOS like 2, AP-1 transcription factor subunit)
- GATA3 (GATA binding protein 3)
- GSE1 (Gse1 coiled-coil protein)
- H2AC19 (H2A clustered histone 19)
- HIVEP2 (HIVEP zinc finger 2)
- IDH2 (isocitrate dehydrogenase (NADP(+)) 2)
- IRS2 (insulin receptor substrate 2)
- ITGAL (integrin subunit alpha L)
- LARS2 (leucyl-tRNA synthetase 2, mitochondrial)
- LEP (leptin)
- MYH11 (myosin heavy chain 11)
- MYLK (myosin light chain kinase)
- NCOR2 (nuclear receptor corepressor 2)
- NOTCH3 (notch receptor 3)
- NR4A1 (nuclear receptor subfamily 4 group A member 1)
- NR4A3 (nuclear receptor subfamily 4 group A member 3)
- ORAI1 (ORAI calcium release-activated calcium modulator 1)
- PCGF2 (polycomb group ring finger 2)
- PDE2A (phosphodiesterase 2A)
- PDE8B (phosphodiesterase 8B)
- PIDD1 (p53-induced death domain protein 1)
- PYROXD2 (pyridine nucleotide-disulphide oxidoreductase domain 2)
- RACGAP1 (Rac GTPase activating protein 1)
- ROBO2 (roundabout guidance receptor 2)
- S1PR3 (sphingosine-1-phosphate receptor 3)
- SEMA7A (semaphorin 7A (JohnMiltonHagen blood group))
- SIGLEC1 (sialic acid binding Ig like lectin 1)
- SIK1 (salt inducible kinase 1)
- SLC4A1 (solute carrier family 4 member 1 (Diego blood group))
- SLC4A8 (solute carrier family 4 member 8)
- SLN (sarcolipin)
- SNCA (synuclein alpha)
- SOX30 (SRY-box transcription factor 30)
- SRCAP (Snf2 related CREBBP activator protein)
- SUN2 (Sad1 and UNC84 domain containing 2)
- SYP (synaptophysin)
- TENT5C (terminal nucleotidyltransferase 5C)
- TMEM72 (transmembrane protein 72)
- VIL1 (villin 1)
- ZNF668 (zinc finger protein 668)
